Organism: Homo sapiens
Source: Enrichr library LINCS L1000 Chem Pert
Set type: genes differentially expressed after treatment with a drug or compound
Resource: https://clue.io/

Up-regulated or higher (55):
- AASS (aminoadipate-semialdehyde synthase)
- AGPAT2 (1-acylglycerol-3-phosphate O-acyltransferase 2)
- AKAP13 (A-kinase anchoring protein 13)
- AKT1 (AKT serine/threonine kinase 1)
- APBA1 (amyloid beta precursor protein binding family A member 1)
- APOE (apolipoprotein E)
- B9D2 (B9 domain containing 2)
- BMP10 (bone morphogenetic protein 10)
- BTN3A3 (butyrophilin subfamily 3 member A3)
- C1orf35 (chromosome 1 open reading frame 35)
- CACNA1I (calcium voltage-gated channel subunit alpha1 I)
- CACNB2 (calcium voltage-gated channel auxiliary subunit beta 2)
- CANT1 (calcium activated nucleotidase 1)
- CAPRIN1 (cell cycle associated protein 1)
- CBLL1 (Cbl proto-oncogene like 1)
- CCKAR (cholecystokinin A receptor)
- CCNA2 (cyclin A2)
- CCR3 (C-C motif chemokine receptor 3)
- CDKN2D (cyclin dependent kinase inhibitor 2D)
- CFH (complement factor H)
- CLEC16A (C-type lectin domain containing 16A)
- CRBN (cereblon)
- DMWD (DM1 locus, WD repeat containing)
- DNMT3L (DNA methyltransferase 3 like)
- DPM2 (dolichyl-phosphate mannosyltransferase subunit 2, regulatory)
- DUT (deoxyuridine triphosphatase)
- EPOR (erythropoietin receptor)
- ERG (ETS transcription factor ERG)
- ERLIN1 (ER lipid raft associated 1)
- FBXO9 (F-box protein 9)
- HUS1 (HUS1 checkpoint clamp component)
- IL17RC (interleukin 17 receptor C)
- INVS (inversin)
- LOC100170939
- LSM14A (LSM14A mRNA processing body assembly factor)
- LYRM1 (LYR motif containing 1)
- METTL4 (methyltransferase 4, N6-adenosine)
- MIA2 (MIA SH3 domain ER export factor 2)
- MYLK (myosin light chain kinase)
- NQO2 (N-ribosyldihydronicotinamide:quinone dehydrogenase 2)
- OR1D2 (olfactory receptor family 1 subfamily D member 2)
- PKP3 (plakophilin 3)
- PPP1R14B (protein phosphatase 1 regulatory inhibitor subunit 14B)
- PROS1 (protein S)
- PTK2B (protein tyrosine kinase 2 beta)
- PTPRO (protein tyrosine phosphatase receptor type O)
- RETREG2 (reticulophagy regulator family member 2)
- RNF34 (ring finger protein 34)
- RPA1 (replication protein A1)
- RREB1 (ras responsive element binding protein 1)
- SOX11 (SRY-box transcription factor 11)
- SPINK2 (serine peptidase inhibitor Kazal type 2)
- STK10 (serine/threonine kinase 10)
- SYNGR3 (synaptogyrin 3)
- WASHC3 (WASH complex subunit 3)

Down-regulated or lower (36):
- GNA11 (G protein subunit alpha 11)
- CACYBP (calcyclin binding protein)
- JADE2 (jade family PHD finger 2)
- TRAPPC13 (trafficking protein particle complex subunit 13)
- COBLL1 (cordon-bleu WH2 repeat protein like 1)
- CDK2 (cyclin dependent kinase 2)
- ARHGAP11A (Rho GTPase activating protein 11A)
- GUCY1A2 (guanylate cyclase 1 soluble subunit alpha 2)
- CDC25A (cell division cycle 25A)
- CENPC (centromere protein C)
- TGFBR2 (transforming growth factor beta receptor 2)
- HAO2 (hydroxyacid oxidase 2)
- IKBKE (inhibitor of nuclear factor kappa B kinase subunit epsilon)
- ARSD (arylsulfatase D)
- SMNDC1 (survival motor neuron domain containing 1)
- HGF (hepatocyte growth factor)
- CDK1 (cyclin dependent kinase 1)
- CNOT4 (CCR4-NOT transcription complex subunit 4)
- CLK4 (CDC like kinase 4)
- APOOL (apolipoprotein O like)
- SPTAN1 (spectrin alpha, non-erythrocytic 1)
- CPOX (coproporphyrinogen oxidase)
- HAUS6 (HAUS augmin like complex subunit 6)
- CASP7 (caspase 7)
- ANAPC5 (anaphase promoting complex subunit 5)
- AQP1 (aquaporin 1 (Colton blood group))
- ADGRE3 (adhesion G protein-coupled receptor E3)
- COL4A6 (collagen type IV alpha 6 chain)
- ZNF10 (zinc finger protein 10)
- FOLH1 (folate hydrolase 1)
- BMP1 (bone morphogenetic protein 1)
- ARL1 (ARF like GTPase 1)
- PAFAH1B3 (platelet activating factor acetylhydrolase 1b catalytic subunit 3)
- DNAJC9 (DnaJ heat shock protein family (Hsp40) member C9)
- DBP (D-box binding PAR bZIP transcription factor)
- SLC39A8 (solute carrier family 39 member 8)

Set: CPC004 VCAP 24H-brazilin-10.0
